Organism: Homo sapiens
Source: Enrichr library RummaGEO DrugPerturbations 2025
Set type: genes differentially expressed after treatment with a drug or compound
Resource: https://rummageo.com/

Up-regulated or higher (1569):
A2M, AACS, AARS1, ABAT, ABCA5, ABCB10, ABCB9, ABCC3, ABCD2, ABHD11, ABHD12, ABHD3, ABI3, ABL1, ABLIM3, ACBD5, ACER3, ACO1, ACOT7, ACOT9, ACSF2, ACSS2, ACTMAP, ACTR10, ACYP1,
ADA2, ADAM28, ADAM9, ADAMTS17, ADAMTSL1, ADAMTSL2, ADAT1, ADCK2, ADCY8, ADGRB2, ADGRG1, ADGRG3, ADGRL1, ADGRL3, ADORA2A, ADORA3, ADSS1, AFF4, AGA, AGAP1, AGFG2, AGPAT1, AHCYL1, AHI1, AIG1,
AK3, AKAP5, AKIP1, AKR7A2, ALAD, ALAS1, ALDH3B1, ALDH6A1, ALDH7A1, ALG10B, ALOX5AP, ALPK3, ALS2, ALS2CL, AMDHD1, AMIGO3, AMOTL1, ANK1, ANK2, ANKEF1, ANKRD13A, ANKRD26, ANKRD35, ANKRD42, ANKRD44,
ANKRD54, ANKRD63, ANKRD9, ANO5, ANO6, ANXA5, AP2A1, AP3M2, APAF1, APBA1, APBB2, APLP2, APOBEC3B, APOBEC3H, APOL1, APOL6, AQP3, AREG, ARFGAP3, ARHGAP10, ARHGAP20, ARHGAP28, ARHGAP9, ARHGEF10, ARHGEF17,
ARHGEF26, ARHGEF5, ARHGEF9, ARID4A, ARL13B, ARL2BP, ARL4C, ARL6IP6, ARMCX2, ARMCX3, ARMCX6, ARRB1, ARRDC3, ARRDC4, ARSD, ASAP3, ASF1B, ASIC1, ASL, ASNS, ASXL3, ATAD2, ATF3, ATF5, ATOSA,
ATP1A3, ATP1B1, ATP6V0D1, ATP6V1F, ATXN7L1, AVPI1, B3GLCT, B3GNT5, B3GNT8, B4GALT1, B4GAT1, BACE1, BACH2, BAD, BAG3, BAIAP2L1, BAIAP3, BASP1, BATF3, BBOF1, BBS2, BCL7C, BDH2, BICDL1, BIN2,
BLOC1S2, BLTP3A, BLVRB, BMAL2, BMF, BMP1, BMP2, BMPR2, BOLA1, BPHL, BRCA1, BRIP1, BRPF3, BTBD8, BTG3, C12orf76, C14orf132, C16orf95, C18orf54, C1D, C1orf115, C1orf198, C1orf21, C1orf54, C1QL1,
C1QTNF6, C1R, C3AR1, C4orf33, C6orf132, C6orf141, C9orf40, CA2, CABLES2, CABP1, CACNA2D1, CACNB1, CACNB3, CALCB, CALCRL, CALHM1, CALHM2, CAMK2N2, CAMK4, CAPN5, CAPN7, CARD9, CARMIL1, CASP7, CASTOR2,
CBX2, CBX4, CBX5, CCDC122, CCDC15, CCDC171, CCDC3, CCDC82, CCDC9B, CCHCR1, CCL5, CCM2L, CCNE1, CCNE2, CCP110, CCPG1, CCR7, CCSER2, CD109, CD151, CD300C, CD40, CD6, CD83, CD99L2,
CDC25A, CDC42BPG, CDC42EP3, CDC6, CDCA5, CDH24, CDIN1, CDK2, CDK2AP1, CDK5, CDKAL1, CDKN1C, CDPF1, CDS2, CDT1, CDYL2, CEACAM1, CEACAM21, CEBPB, CEBPG, CECR2, CELA2A, CELF5, CENPI, CENPK,
CENPM, CENPO, CENPU, CEP120, CEP131, CEP162, CEP19, CEP290, CEP57, CEP57L1, CEP78, CEP97, CFAP119, CFAP20DC, CGN, CGNL1, CHAC1, CHAF1B, CHAMP1, CHD6, CHN1, CHRNA9, CHST9, CIB2, CIMAP1C,
CIMIP5, CKAP4, CLASP1, CLCC1, CLDN23, CLDN7, CLIP1, CLMN, CLSPN, CLSTN1, CLSTN3, CLTCL1, CLU, CMC4, CMPK2, CNKSR2, CNOT12, CNRIP1, CNTD1, CNTLN, COBL, COCH, COL1A1, COL9A2, COMMD4,
COQ6, CPEB4, CPLANE1, CPNE2, CPPED1, CRACR2B, CREB3L2, CRELD2, CROT, CRTAP, CRY1, CRY2, CRYBB3, CSF2RB, CSGALNACT2, CSRNP1, CSRNP2, CSRP1, CSRP2, CST3, CSTB, CTDSP2, CTDSPL, CTNNAL1, CTSB,
CTSG, CXCR3, CYB5R1, CYLD, CYP26B1, CYP3A7-CYP3A51P, CYSTM1, DAAM1, DAB2IP, DAPP1, DCAKD, DCLK2, DCLRE1B, DDB2, DDIT3, DDIT4, DDR1, DEFB108B, DEGS2, DENND1C, DENND2C, DEPDC4, DGKE, DGKI, DHFR,
DHRS11, DHRS13, DHTKD1, DIAPH3, DLG5, DLX1, DLX2, DMGDH, DMXL1, DMXL2, DNA2, DNAAF3, DNAI3, DNAJB2, DNAJB5, DNAJC1, DNAJC16, DNAJC18, DNAJC9, DNASE2, DNMBP, DNMT1, DNMT3B, DNTTIP1, DOCK1,
DOCK2, DOCK5, DOCK8, DOCK9, DOK2, DOK4, DOK7, DONSON, DOP1B, DPCD, DPF1, DPYD, DPYSL2, DPYSL3, DRAXIN, DRC12, DRC8, DSCC1, DSG2, DSN1, DSTYK, DTL, DUSP16, DVL2, DVL3,
DYNC2I2, DYNLT1, DYNLT3, DZIP1, DZIP1L, E2F7, E2F8, ECE1, ECI1, ECM1, EDEM1, EFNB1, EFR3B, EGFL7, EIF2AK2, EIF4EBP1, EIF4EBP2, ELAPOR2, ELF4, ELOVL2, ELOVL7, EMP3, EMX1, ENDOV, ENHO,
ENKD1, ENO2, ENPP3, EPAS1, EPB41L3, EPB41L5, EPCAM, EPHB3, EPHB6, EPHX1, ERCC6L, ERFE, ERI2, ERMAP, ERN1, ERRFI1, ESAM, ESCO2, ESRP1, ETFB, ETNK2, EVI5L, EXO1, EZH2, FAAP24,
FAM111A, FAM111B, FAM120AOS, FAM13C, FAM161A, FAM161B, FAM167A, FAM168A, FAM171A1, FAM171A2, FAM174A, FAM177A1, FAM184A, FAM219B, FAM234B, FAM241A, FAM53C, FAM90A1, FAM9C, FANCC, FANCE, FANCG, FANCI, FARP1, FBF1,
FBN1, FBXL7, FBXO36, FBXO4, FBXO42, FBXO5, FCGR2A, FCRLA, FDXR, FECH, FEN1, FERMT2, FGD4, FGD6, FGFRL1, FHIP1B, FIGNL1, FKBP10, FLRT2, FLVCR2, FMN2, FMO5, FMOD, FN1, FN3KRP,
FNDC3B, FNIP2, FOXJ2, FOXM1, FOXO6, FOXP4, FOXRED2, FREM2, FRRS1, FSBP, FSTL5, FUZ, FYN, FZD1, FZD7, GAA, GABARAPL1, GALE, GALK1, GALNT10, GARRE1, GAS7, GATA6, GBP1, GBP2,
GCA, GCC1, GCC2, GCH1, GDAP1, GDAP1L1, GDI1, GFI1, GFPT1, GGCT, GHR, GIMAP5, GINM1, GINS4, GJA5, GKAP1, GLB1, GLG1, GLI1, GLI3, GLIS2, GLYATL1B, GMNN, GMPPA, GNA11,
GNB5, GNG14, GNG4, GNPDA1, GOLT1A, GOLT1B, GPC1, GPC4, GPD2, GPR137, GPR137C, GPR153, GPR160, GPR161, GPS2, GPT2, GRAMD1B, GRAMD1C, GREM1, GSN, GSTM4, GTF2IRD1, GTPBP1, GTPBP2, GUCY1A2,
GUSB, GXYLT1, HAAO, HACD3, HACD4, HACE1, HACL2, HADH, HAP1, HAUS5, HCFC2, HEBP1, HECA, HECTD2, HELLS, HELZ2, HERC5, HERPUD1, HES6, HHAT, HINT2, HIPK2, HIVEP3, HLA-A, HLA-F,
HOOK2, HOOK3, HOXA10, HOXC4, HPS3, HPSE, HROB, HS1BP3, HS2ST1, HS3ST3B1, HSD17B4, HSPG2, HUNK, HYAL3, HYI, ICA1L, IDNK, IFI16, IFI27L1, IFI27L2, IFI44, IFI44L, IFI6, IFRD1, IFT22,
IFT25, IFT54, IGF2R, IGFBP2, IGFBP4, IGFBP6, IGFLR1, IGSF8, IL12RB1, IL17RC, IL17RE, IL2RB, IL2RG, IL31RA, IL4R, ILDR2, IMPA2, ING3, INHBE, INKA2, INTS6L, INVS, IPO9, IQGAP3, IRF9,
IRX3, ISG20, ITGA6, ITGAM, ITGAV, ITGB3BP, ITM2C, ITPK1, ITPKA, ITPR1, ITPR2, JADE2, JAM2, JDP2, JOSD1, JUN, JUND, KANK2, KANSL3, KAT2B, KBTBD11, KCNA3, KCNG1, KCNK10, KCNMA1,
KCNN4, KCNS1, KCNS3, KCTD17, KCTD7, KDELR3, KHK, KIAA0319L, KIAA1549, KIDINS220, KIF13A, KIF13B, KIF1B, KIF1C, KIF20B, KIF21A, KIF21B, KIF24, KIF3C, KIRREL1, KITLG, KLF4, KLF5, KLHDC7B, KLHL2,
KLHL22, KLHL25, KLHL42, KLHL5, KLHL6, KLK1, KMT5C, KRABD4, LACTB, LAGE3, LAIR1, LASP1, LCAT, LCLAT1, LDAF1, LEFTY1, LEPROT, LETM2, LHFPL2, LHFPL6, LIMA1, LIMCH1, LIME1, LIMK2, LIPT2,
LLGL1, LMBRD2, LMCD1, LMF2, LOC102724560, LONP1, LPAR1, LPGAT1, LPIN2, LPXN, LRATD2, LRIF1, LRIG1, LRP11, LRP12, LRRC42, LRRC56, LRRC57, LRRC8A, LRRC9, LSM11, LSR, LTBP1, LTK, LYPD6,
LZTS1, LZTS3, M1AP, MAD2L2, MAN1A1, MAN1C1, MAN2B2, MAP1LC3B, MAP1LC3BP1, MAP3K2, MAP3K6, MAP3K9, MAP4K1, MAP4K2, MAP7D2, MAPDA, MAPK3, MAPK7, MARK1, MARK4, MAST2, MASTL, MBD4, MBOAT1, MBOAT2,
MCAM, MCEE, MCM8, MDGA1, MDH1B, MDK, MEAK7, MECOM, MEF2B, MEI1, MELK, METAP1, METAP2, METRN, METTL6, MEX3D, MFGE8, MFHAS1, MFSD6, MICA, MICAL2, MICALL1, MICOS10-NBL1, MID2, MIMS2,
MISP3, MKNK1, MKS1, MKX, MLLT11, MMP1, MNS1, MOB3B, MOCS2, MORC4, MOSPD3, MOV10, MPC2, MPP2, MPP3, MPZ, MPZL3, MRC2, MROH8, MSRB2, MSX1, MT1F, MTARC2, MTHFD2, MTO1,
MTURN, MUTYH, MVB12B, MXD1, MXRA7, MYBL1, MYBL2, MYCL, MYH10, MYLK2, MYO19, MYO1D, MYO1E, MYO1F, MYOM1, MYORG, MYOZ1, N4BP2, NAB1, NABP1, NAGK, NANOS3, NATD1, NBPF1, NBPF10,
NCAM1, NCAPG2, NCAPH2, NCKAP5L, NCOA1, NCS1, NDFIP1, NDRG1, NDRG2, NDST1, NECAB3, NECTIN1, NECTIN2, NEDD4, NEIL3, NEK1, NEMP1, NEO1, NES, NETO2, NEURL1B, NFE2, NFE2L1, NFIL3, NFIX,
NFKB2, NHERF2, NHSL3, NIBAN1, NIBAN2, NICN1, NINJ1, NIPA1, NIPSNAP3B, NIT1, NKD1, NKIRAS2, NKX6-1, NLGN2, NLRX1, NMRAL1, NMT2, NOSTRIN, NOTUM, NPAS3, NPAS4, NPAT, NPPC, NQO1, NRGN,
NRSN2, NT5DC2, NTAN1, NTN1, NTRK1, NUDT14, NUDT2, NUDT8, NUP155, NUP62CL, OAS1, OAS3, ODAD3, ODAD4, ODAPH, ODF2L, OPTN, OR51M1, ORC6, OSBPL3, OSBPL6, OSCAR, OXCT1, OXER1, P2RX4,
P2RX7, P2RY4, P3H4, PABIR3, PACS1, PACSIN3, PAG1, PANK2, PAQR4, PAQR8, PARD3, PARD3B, PARP16, PARP2, PARP3, PARP9, PATJ, PATL1, PCBD1, PCBP4, PCDH12, PCDHB16, PCDHGA6, PCK2, PCLAF,
PCSK6, PCYOX1, PCYOX1L, PCYT1A, PDE10A, PDE1B, PDK2, PDK3, PDLIM7, PDPR, PDZD11, PDZD2, PDZD7, PEA15, PEAK1, PEAR1, PEG10, PGAP6, PGRMC1, PHACTR2, PHACTR4, PHC1, PHETA2, PHF1, PHF10,
PHF13, PHF2, PHGDH, PHIP, PHLDA2, PHLDB1, PHOSPHO1, PHTF1, PHTF2, PHYHD1, PI4K2B, PIDD1, PIGU, PIGX, PIGZ, PIK3R2, PIK3R5, PIK3R6, PINK1, PITPNM1, PKIA, PKIG, PKMYT1, PKN1, PKN3,
PLAAT4, PLAC8, PLAGL1, PLCB3, PLCD3, PLCG1, PLD3, PLD4, PLEKHA6, PLEKHH3, PLEKHM3, PLOD2, PLP2, PLPP3, PLPP6, PLSCR1, PLSCR3, PLSCR4, PLXNA1, PLXNA2, PMM1, PMS1, PNKD, PNPLA2, POGLUT3,
POLA1, POLA2, POLD3, POMC, PON1, POPDC1, POU2AF1, POU5F1, PPDPF, PPFIA3, PPM1E, PPM1M, PPP1R13B, PPP1R15A, PPP2R5B, PRDM11, PREPL, PRICKLE1, PRIM2, PRIMPOL, PRKAR2B, PRKCA, PRKCD, PRKCSH, PRKD1,
PRMT2, PROCR, PROX1, PRPSAP1, PRRG4, PRSS16, PRUNE2, PRXL2A, PSAT1, PSIP1, PSMC3IP, PSPH, PSTPIP1, PTGIR, PTGS1, PTK7, PTP4A3, PTPN13, PTPN14, PTPN22, PTPRD, PXMP2, PXMP4, PYGB, QNG1,
RAB11FIP1, RAB11FIP5, RAB15, RAB19, RAB23, RAB27A, RAB33B, RAB34, RAB3IP, RAB9B, RABIF, RAD51AP1, RAD51D, RAD54B, RAD54L, RAET1G, RALGAPA2, RALGPS1, RALGPS2, RASSF4, RASSF7, RBBP8, RBBP9, RBFOX2, RBM24,
RBMS2, RC3H2, RCAN1, RCAN2, RCAN3, RCOR3, RDX, REC8, RECQL4, REEP1, REEP2, RELB, RELL1, RETREG1, RETSAT, REV3L, REXO5, RFNG, RFWD3, RFX2, RFX3, RFXANK, RGS10, RGS16, RGS3,
RHBDD2, RHNO1, RHOB, RHOBTB2, RHOC, RHOU, RIBC2, RIMBP2, RIMKLB, RIMS3, RIN3, RIPOR1, RMND1, RNASEH2A, RND1, RNF115, RNF144A, RNF215, RNFT2, RPS6KA2, RPS6KA5, RRAGD, RRAS, RRAS2, RRM1,
RRM2, RSAD2, RSPH3, RTKN2, RTL10, RTN1, RTN3, RTTN, RUBCN, RUFY4, RUSC1, RUSC2, S100A1, SAC3D1, SALL2, SAMD10, SAMD11, SAMD15, SAMD9L, SANBR, SAP130, SAR1B, SARS1, SASS6, SAXO5,
SAXO6, SBK1, SCAPER, SCARF2, SCCPDH, SCD5, SCN5A, SDK1, SEC14L1, SEC23B, SEC24D, SEL1L3, SELENOM, SELENOW, SELL, SEMA4A, SENP1, SEPTIN10, SEPTIN3, SEPTIN8, SERAC1, SERPINB1, SERPINE2, SERTAD1, SESN2,
SESTD1, SFRP1, SFXN3, SFXN5, SGCB, SGTB, SH2D2A, SH3PXD2A, SH3PXD2B, SH3RF3, SHISA2, SHMT1, SHMT2, SHROOM1, SHTN1, SIGLEC10, SIPA1L2, SIRPA, SIRT2, SKA1, SLA2, SLC10A3, SLC12A4, SLC12A8, SLC16A6,
SLC1A4, SLC20A1, SLC25A1, SLC25A25, SLC25A27, SLC25A29, SLC25A40, SLC2A4RG, SLC30A4, SLC38A1, SLC39A7, SLC41A1, SLC41A2, SLC43A1, SLC46A3, SLC4A3, SLC66A1, SLC66A2, SLC6A9, SLC7A1, SLC7A11, SLC7A3, SLC8B1, SLC9A1, SLC9A4,
SLC9A7, SLCO4C1, SLF2, SLFN13, SLFN5, SMAD3, SMAD7, SMAD9, SMARCC2, SMC1A, SMC1B, SMCHD1, SMIM13, SMIM14, SMIM29, SMIM44, SMOX, SMPD1, SMPDL3B, SMYD2, SNAP29, SNTA1, SNTB2, SNX15, SNX24,
SNX29, SNX33, SNX7, SOAT2, SOBP, SORBS1, SORBS3, SORT1, SOX13, SOX7, SPARC, SPATA20, SPATA33, SPATA6, SPATS2L, SPC25, SPHK1, SPI1, SPNS1, SPNS2, SPNS3, SPPL2A, SPTAN1, SRD5A1, SRD5A3,
SRGN, SSBP3, SSH1, SSX2IP, ST6GALNAC3, STAC3, STARD10, STARD4, STAT2, STC2, STIM1, STIMATE, STK39, STON1, STOX1, STRADB, STRIP2, STRN, STX12, STX5, STXBP1, SUPT6H, SUSD1, SWAP70, SWI5,
SYCE2, SYNE2, SYNJ1, SYT1, SYT12, SYTL1, SYTL3, TACC1, TAF6, TAFA1, TAGAP, TAMALIN, TANC1, TBC1D10A, TBC1D16, TBC1D2, TBC1D2B, TBC1D9, TBC1D9B, TBL1X, TCAF1, TCEA1, TCEAL6, TCF19, TCF24,
TCP11L1, TEAD1, TEAD3, TEDC2, TENM3, TESK2, TET2, TEX15, TEX30, TFDP2, TGFA, TGFB1I1, THSD4, TIAM1, TIFA, TIGD3, TIMP2, TIRAP, TJP2, TK1, TLCD3B, TLCD5, TLE2, TLR7, TLX1,
TM6SF1, TM7SF2, TMBIM6, TMED8, TMEM106C, TMEM107, TMEM119, TMEM14A, TMEM14C, TMEM154, TMEM181, TMEM205, TMEM214, TMEM217B, TMEM237, TMEM254, TMEM44, TMEM54, TMEM86A, TMIE, TMOD2, TMUB1, TMX4, TNFAIP1, TNFAIP2,
TNFRSF9, TNFSF15, TNN, TNNT1, TNS2, TNS3, TOM1L1, TOP3A, TOP6BL, TOR2A, TOR4A, TOX2, TP53BP1, TP53I11, TP53I13, TP53I3, TP53INP1, TP53INP2, TPBG, TPMT, TPRG1L, TRAF5, TRAIP, TRAPPC6B, TREML2,
TRIB3, TRIM26, TRIM3, TRIM36, TRIM47, TRIM66, TRIM68, TRIM75, TRIOBP, TRMT2B, TRPC1, TSC22D3, TSPAN10, TSPAN12, TSPAN33, TSPAN5, TSPAN7, TSPYL2, TSTD1, TTC28, TTC6, TTC8, TTC9, TTL, TTLL10,
TTLL7, TUBA4A, TUBB2A, TUBB4A, TUBB6, TULP3, TXNDC16, TXNIP, TYMS, TYRO3, UBE2A, UBE3B, UBR7, UBXN10, UBXN7, UCK1, UCP2, UFD1, UFSP2, ULBP1, ULBP2, UNC119, UNC119B, UNC13D, UNC5B,
UPF3B, USP1, USP18, USP37, USP48, USP49, USP51, VAMP5, VASH2, VAT1, VAV2, VCL, VEGFA, VGLL3, VLDLR, VNN2, VPS26B, VPS35L, VPS45, VSIG10, VSIG2, VSIR, VWA5A, WARS1, WASHC3,
WDFY2, WDHD1, WDR31, WDR7, WDR76, WDTC1, WIPI1, WLS, WWOX, WWTR1, XAF1, XIRP1, XPNPEP1, XRCC1, YAP1, YPEL3, YWHAH, ZBED3, ZBTB17, ZBTB21, ZBTB38, ZBTB46, ZBTB7B, ZBTB8A, ZDBF2,
ZDHHC12, ZDHHC13, ZDHHC16, ZDHHC18, ZDHHC23, ZFAND2B, ZFAND3, ZFP57, ZFP90, ZFYVE1, ZFYVE16, ZFYVE19, ZHX3, ZIK1, ZKSCAN2, ZMYM5, ZNF260, ZNF283, ZNF324B, ZNF362, ZNF366, ZNF367, ZNF385A, ZNF395, ZNF438,
ZNF441, ZNF442, ZNF445, ZNF530, ZNF585A, ZNF620, ZNF629, ZNF641, ZNF672, ZNF678, ZNF697, ZNF703, ZNF704, ZNF730, ZNF772, ZNF836, ZNF93, ZWINT, ZYG11B

Down-regulated or lower (1429):
AARS2, AARSD1, ABCC4, ABCF2, ABCF2-H2BK1, ABL2, ABLIM1, ABR, ACACA, ACAP1, ACIN1, ACLY, ACO2, ACTA1, ACTG1, ACTN1, ACTR1A, ACTR5, ADAM10, ADGRA3, ADGRD1, ADISSP, ADRM1, ADSL, AEN,
AFG2B, AGPAT5, AHSA1, AIMP2, AK6, AKAP1, AKAP8, AKR1A1, AKT2, ALDH5A1, ALG3, AMER1, AMPD2, ANAPC1, ANAPC11, ANAPC15, ANAPC7, ANKLE1, ANKLE2, ANKRD27, ANKRD33B, ANP32A, ANXA2R, AP1M2, APBB1IP,
APEX1, API5, APOE, APRT, ARAP2, AREL1, ARF1, ARFGAP2, ARFGEF1, ARHGAP11A, ARHGAP17, ARHGAP19, ARHGAP22, ARHGAP30, ARHGAP45, ARHGDIB, ARHGEF2, ARHGEF6, ARID1A, ARID1B, ARID2, ARIH2, ARL14EP, ARL4A, ARL6IP1,
ARLN, ARMC5, ARMC6, ARRB2, ARV1, ASPM, ASXL1, ATF4, ATP13A2, ATP5F1A, ATP5F1B, ATP5F1C, ATP5MC1, ATP5MC2, ATP5MF, ATP5MJ, ATP5MK, ATP6V1E2, ATXN7L3, ATXN7L3B, AUH, AUP1, AURKA, AURKAIP1, BAAT,
BACC1, BAG1, BAHCC1, BANF1, BANK1, BCAP31, BCAS4, BCCIP, BCKDHA, BCL2, BCL7A, BCOR, BCR, BEND3, BEND4, BHLHE41, BICRAL, BID, BIN3, BIRC2, BIRC5, BLOC1S1, BLTP2, BMS1, BOD1,
BOP1, BORA, BPGM, BRD2, BRD8, BRIX1, BRSK2, BRWD3, BST2, BTBD6, BUB1, BUB1B, BUB3, BYSL, C19orf53, C1GALT1C1, C1QBP, C2orf68, C8orf33, CA5B, CACNA2D4, CACTIN, CALM2, CAMKK2, CAPRIN1,
CARM1, CARNMT1, CBX6, CCAR2, CCDC107, CCDC12, CCDC124, CCDC167, CCDC62, CCDC69, CCDC85B, CCDC86, CCDC88C, CCN2, CCNB1, CCNB2, CCND3, CCNF, CCNH, CCNI, CCNJ, CCT2, CCT3, CCT4, CCT5,
CCT6A, CD19, CD22, CD38, CD48, CD72, CD81, CD93, CDC16, CDC20, CDC27, CDCA2, CDCA3, CDCA7, CDCA8, CDK12, CDKN3, CDV3, CEACAM5, CEBPA, CEBPZ, CELF2, CENPA, CENPE, CENPF,
CENPV, CFLAR, CHCHD10, CHCHD7, CHD4, CHD7, CHEK2, CHERP, CHORDC1, CHST15, CHTOP, CIITA, CITED2, CKAP5, CKS2, CLEC11A, CLEC1B, CLEC2D, CLIC1, CLIP2, CLPTM1L, CLUH, CLYBL, CMTM7, CNBP,
CNNM1, COA4, COA7, COG2, COL6A6, COLGALT1, COMT, COPB2, COPS5, COQ2, COQ8A, CPNE1, CPSF6, CRACR2A, CRKL, CRLS1, CSK, CSNK2A2, CSPG4, CTBP1, CTSC, CTU1, CTU2, CUL4A, CUTC,
CWF19L2, CXCR4, CXXC1, CYB5D1, DAG1, DARS2, DAZAP1, DAZAP2, DCAF1, DCAF12, DCAF13, DCAF4, DCAF7, DCTPP1, DDAH2, DDB1, DDN, DDX1, DDX10, DDX20, DDX23, DDX28, DDX39A, DDX3X, DDX47,
DDX54, DDX56, DEAF1, DEPDC1, DEPDC1B, DESI2, DEXI, DGUOK, DHODH, DHPS, DHX15, DHX30, DHX33, DHX37, DHX38, DHX8, DHX9, DIDO1, DIMT1, DIS3, DKC1, DLGAP3, DLGAP5, DMAC1, DNAAF2,
DNAJA1, DNAJB6, DNAJC2, DNAJC5, DNM2, DNPEP, DNTTIP2, DPAGT1, DPH1, DPH2, DPH6, DPP9, DPT, DTD2, DUS3L, DUSP10, DUSP6, DYNC1LI1, E2F4, E2F5, EARS2, EBAG9, EBNA1BP2, EBPL, ECHDC2,
ECT2, EEF1AKMT2, EEF1AKMT4, EEF2K, EEF2KMT, EFNA3, EHD4, EHMT1, EIF2A, EIF2B1, EIF2B4, EIF2B5, EIF2D, EIF3B, EIF3D, EIF4A1, EIF4A2, EIF4E2, EIF4G3, EIF5, EIF5AL1, ELAC2, ELK4, ELOF1, ELOVL1,
ELP2, EMC4, ERBB2, ERCC1, ERCC5, ERG, ERGIC1, ESRRA, ESYT2, ETF1, ETS2, ETV4, ETV5, ETV6, EVI2A, EVI2B, EWSR1, EXOC3, EXOSC4, EXOSC5, FAM117B, FAM174C, FAM216A, FAM53B, FAM78A,
FAM89B, FANCF, FAR2, FASN, FASTKD1, FASTKD2, FASTKD4, FBXL19, FBXO11, FBXO25, FBXO32, FBXW2, FDFT1, FDXACB1, FEM1C, FGFR1, FHOD1, FJX1, FLAD1, FLT3, FMNL1, FMNL2, FNBP4, FOSL2, FOXD4,
FOXO4, FPGS, FRAT2, FSCN1, FTSJ3, FUBP1, FUNDC2, FUT7, FXN, FXR1, FYCO1, FZR1, G3BP1, GABRB1, GADD45GIP1, GALNT2, GALNT6, GALNT8, GAPVD1, GAR1, GART, GAS1, GAS2L3, GATC, GATD3,
GBP4, GCN1, GCNT1, GDF11, GEMIN4, GEMIN5, GLDC, GLRX, GLT8D1, GLYR1, GMEB1, GMFG, GNA15, GNAZ, GNL3, GNL3L, GOLGA4, GPATCH4, GPBP1L1, GPR156, GPS1, GPSM2, GPX1, GRAMD1A, GRB10,
GRB2, GRK2, GRK6, GRK7, GRPEL1, GRSF1, GRWD1, GSPT1, GSPT2, GTF2E2, GTF2I, GTF3A, GTF3C2, GTF3C4, GTPBP4, GTPBP6, GTSE1, H1-10, H1-2, H2AC11, H2AX, H2BC12, H2BC21, H2BC4, H2BC5,
H3C7, HAVCR1, HBEGF, HDGF, HDHD5, HEATR1, HEATR3, HENMT1, HLA-DMB, HLA-DQB2, HLA-DRA, HLA-DRB1, HMBS, HMCES, HMGB3, HMGCR, HMGCS1, HMGXB3, HMMR, HMX3, HNRNPA0, HNRNPA1, HNRNPA1L3, HNRNPA2B1, HNRNPC,
HNRNPDL, HNRNPH1, HNRNPH3, HNRNPK, HNRNPL, HNRNPM, HNRNPR, HNRNPU, HOOK2, HOPX, HPS4, HSBP1L1, HSH2D, HSP90AB1, HSP90B1, HSPA1B, HSPA4, HSPA5, HSPA8, HSPD1, HSPE1, HSPH1, IARS2, IBA57, ICE1,
ICOSLG, ID3, IDH3B, IER2, IFITM2, IFRD2, IGFBP7, IGLL1, IGLL5, IKZF1, IL6R, ILF2, ILF3, IMP4, IMPDH1, INCENP, ING5, INO80, INPP5D, INSIG1, INTS10, INTS13, IPO4, IPO8, IQGAP2,
IRAG2, IRAK1, IRF1, IRF2BP2, IRF8, IRGQ, IRS1, ISOC2, IST1, ITGA4, ITGB5, ITPA, JARID2, JMJD1C, JMJD6, JPT1, KAT2A, KAT5, KAT6B, KAT7, KAT8, KAZALD1, KCNAB2, KCNK3, KCTD20,
KDELR2, KDM1A, KDM2A, KDM3A, KDM3B, KDM4B, KDM4C, KDM5C, KDM7A, KIAA0930, KIAA2013, KIF14, KIF18A, KIF20A, KIF22, KIF23, KIF9, KLF9, KLRC4, KLRK1, KNOP1, KNSTRN, KPNA2, KPNA6, KRI1,
KRTAP11-1, L3MBTL3, LAMP5, LAMTOR5, LAPTM4B, LARP1, LARP4B, LARS1, LAS1L, LBR, LCN10, LCP2, LDHA, LDLR, LDLRAP1, LEF1, LGALS1, LGALS12, LGR5, LINGO3, LIPC, LIPT1, LMNB2, LMO2, LNP1,
LOC102724428, LPCAT1, LRIG1, LRIG3, LRP10, LRPPRC, LRRC47, LRRFIP1, LRRK1, LSG1, LSM14B, LSM7, LTN1, LTV1, LUC7L, LYAR, LYL1, LYSMD2, M6PR, MACROD1, MAEA, MAGI1, MAML3, MAP2K7, MAP3K7,
MAP4, MARCKSL1, MARF1, MARS2, MAT2A, MATR3, MAZ, MBNL1, MBTPS1, MCCC2, MCM3AP, MCM6, MCM7, MCRIP1, MCRIP2, MCRS1, MCTS2, MDC1, MED14, MED17, MEF2D, MEST, METAP1, METTL1, METTL16,
METTL2B, METTL5, MEX3B, MFSD12, MGA, MICOS13, MIDEAS, MIDN, MINAR1, MIS18BP1, MIURF, MKNK2, MLLT10, MLLT6, MMACHC, MMP11, MMP14, MOB3A, MOGAT1, MORF4L1, MPZL1, MRFAP1L1, MRM1, MRPL12, MRPL14,
MRPL19, MRPL20, MRPL3, MRPL30, MRPL4, MRPL47, MRPL54, MRPL58, MRPS26, MRPS34, MRPS35, MRPS5, MRPS7, MRRF, MRTO4, MSH6, MSI2, MSN, MSTO1, MTA1, MTA2, MTAP, MTCL2, MTG1, MTHFD2L,
MTIF3, MTMR10, MTMR4, MTR, MTRF1L, MYB, MYBBP1A, MYC, MYCBP2, MYO18A, MYO7B, MZB1, MZT2B, NAA15, NAA25, NACA, NACC1, NAF1, NARS1, NASP, NAT10, NAT9, NCAPD2, NCAPH, NCBP2,
NCLN, NDC1, NDUFA1, NDUFAB1, NDUFAF3, NDUFAF4, NDUFB4, NDUFS7, NDUFV2, NEK6, NELFB, NELFCD, NEU3, NFATC3, NFKB1, NFS1, NFX1, NFYA, NHEJ1, NHP2, NIF3L1, NIFK, NIP7, NKRF, NLE1,
NLN, NME1, NME2, NOAZFP, NOB1, NOC2L, NOL11, NOL6, NOL7, NOL8, NOL9, NOLC1, NOM1, NOP10, NOP14, NOP16, NOP2, NOP56, NOP58, NPLOC4, NPM1, NPR2, NR1D1, NR1D2, NREP,
NRF1, NRROS, NSMCE4A, NSMF, NSUN2, NSUN5, NTHL1, NUBP2, NUDCD1, NUDT22, NUDT3, NUFIP1, NUFIP2, NUP133, NUP153, NUP160, NUP205, NUP35, NUP62, NUP88, NUP93, NUP98, NUS1, OAZ1, OGFOD3,
OGFR, OIP5, OPA3, OSGEPL1, OST4, OTUB1, OTUD4, OTUD5, P2RY8, PA2G4, PABPC4, PABPN1, PAICS, PAK1IP1, PALS2, PAN3, PARP1, PARP12, PAX5, PCDHGC3, PCF11, PCIF1, PDCD11, PDCD2, PDCD2L,
PDCD6, PDE7A, PDHB, PDPK1, PDXDC1, PES1, PEX5, PFAS, PFKM, PFN1, PGAM4, PGAM5, PGK1, PGLS, PHACTR1, PHAF1, PHB2, PHF23, PHLPP1, PI16, PIF1, PIGW, PIK3CG, PIM3, PIMREG,
PIP4K2B, PITPNC1, PKNOX1, PLAUR, PLD6, PLEKHO1, PLIN3, PLIN4, PLK1, PLRG1, PLXNB2, PMM2, PMPCA, PMPCB, PNO1, PNPT1, POGK, POGLUT1, POLG2, POLGARF, POLR1A, POLR1B, POLR1D, POLR1G, POLR2B,
POLR2L, POLR3E, POLR3H, POLRMT, POM121, POTEF, POU3F3, PPA1, PPAN-P2RY11, PPARGC1B, PPIAL4G, PPIF, PPIH, PPIL1, PPIL2, PPM1F, PPM1H, PPP1CC, PPP1R10, PPP1R14B, PPP1R15B, PPP1R9B, PPP2R1A, PPP2R2A, PPP2R2D,
PPP2R3C, PPP2R5C, PPP3CB, PPP3CC, PPP4R3A, PPP5C, PPP6R1, PPRC1, PRDX1, PRDX4, PRELID1, PRICKLE3, PRKCE, PRKCQ, PRKD2, PRMT1, PRMT3, PRMT5, PROB1, PROM1, PRPF3, PRPF8, PRR11, PRRC2A, PRRC2B,
PRSS57, PSD3, PSMA5, PSMA6, PSMB1, PSMB3, PSMD11, PSMD13, PSMD3, PSMD6, PSMD7, PSME3, PSME4, PSRC1, PTBP1, PTCD3, PTCH1, PTDSS2, PTGER4, PTGES2, PTGES3, PTGR3, PTK2, PTK2B, PTMA,
PTPN6, PTPRCAP, PTRH2, PTTG1, PUF60, PUM1, PUM2, PUM3, PUS1, PUS7, PWP1, PWP2, PWWP3A, PYCR1, PYCR3, PYDC5, PYGM, QRICH1, QRSL1, QTRT2, RAB8A, RABGGTB, RABL3, RAC2, RACGAP1,
RALGDS, RAN, RANBP2, RANBP3, RANGAP1, RARA, RARS1, RARS2, RASA3, RASGRP1, RB1CC1, RBL2, RBM12, RBM14-RBM4, RBM15B, RBM25, RBM28, RBM3, RBMX, RBX1, RCC1, RCC2, RCSD1, REPIN1, REXO2,
RFTN1, RFX5, RGS14, RGS19, RIOK1, RIOX2, RIPOR2, RLIM, RNASEH1, RNASET2, RNF13, RNF138, RNF149, RNF169, RNF212, RNF220, RNF26, RNF44, RNMT, RNPS1, ROMO1, RORB, RPF1, RPF2, RPIA,
RPL22L1, RPL7L1, RPP38, RPS26, RPS28, RPS6KA1, RPS7, RPUSD4, RRAGA, RRH, RRP12, RRP1B, RRP9, RRS1, RSAD1, RSL1D1, RUMY1, RUMY2, RUMY3, RUMY4, RUNX1, RUNX2, RUVBL1, RUVBL2, S100A4,
S100A9, S1PR4, SACK1D, SACS, SAMD4A, SAMTOR, SAPCD2, SART3, SASH3, SATB1, SBF1, SBNO1, SCAMP3, SCAP, SCARB1, SCD, SCML4, SEC13, SEC24C, SEMA4D, SENP6, SEPTIN6, SEPTIN9, SERF2, SETX,
SF3B1, SF3B3, SFPQ, SFSWAP, SFT2D1, SGO2, SGSM3, SH2D3C, SH3BP2, SH3YL1, SHANK1, SHC1, SINHCAF, SLC11A2, SLC17A9, SLC18B1, SLC19A1, SLC20A2, SLC25A2, SLC25A21, SLC25A38, SLC27A2, SLC27A4, SLC2A3, SLC35B1,
SLC35F2, SLC38A1, SLC39A10, SLC5A6, SLC6A20, SLC7A2, SLC7A5, SLC7A6, SLC7A8, SLC9A2, SLCO4A1, SLIRP, SLPI, SMAD2, SMARCB1, SMARCC1, SMARCD1, SMDT1, SMG7, SMN1, SMTN, SMU1, SNRNP200, SNRPA1, SNRPB,
SNU13, SNUPN, SNX18, SNX2, SNX5, SON, SORD, SPATA24, SPDL1, SPDYE12, SPG21, SPPL2A, SPRY1, SPRY2, SPTBN1, SPTLC2, SQLE, SRCAP, SREBF2, SRF, SRMS, SRRM1, SRRT, SRSF1, SRSF2,
SRSF3, SRSF7, SRSF8, SSB, SSH2, SSR4, SSU72, ST3GAL1, ST6GALNAC6, ST8SIA4, STAT6, STING1, STIP1, STK38, STRBP, STX4, SUN2, SUPT4H1, SUPV3L1, SURF6, SUSD3, SUV39H1, SYMPK, SYNCRIP, SYNGAP1,
SZRD1, TAB1, TACC3, TADA2A, TAF1D, TAF4, TAF8, TAPT1, TARBP1, TARS3, TASOR2, TATDN2, TBC1D14, TBC1D25, TBCE, TBKBP1, TBL3, TCERG1, TCF20, TCF7L1, TCL1A, TCTN3, TDG, TDP1, TEC,
TENT4A, TET1, TEX10, TEX261, TFAP4, TFB2M, TFRC, TGIF1, THAP11, THOC2, THOC6, THOP1, THRAP3, THUMPD2, TIGAR, TIMM13, TIMM8A, TIPE1, TKT, TLCD3A, TLE1, TLE4, TLK2, TLN1, TM2D3,
TMBIM4, TMEM131L, TMEM183A, TMEM203, TMEM208, TMEM248, TMEM250, TMEM256, TMEM69, TMSB4X, TNFRSF13C, TNIK, TNPO2, TOMM40, TOMM6, TOMM70, TOP2A, TOP2B, TPX2, TRA2B, TRABD, TRAF3IP2, TRAP1, TRAPPC2L, TRAPPC3,
TRAPPC8, TRHDE, TRIAP1, TRIB1, TRIB2, TRIM13, TRIM27, TRIM44, TRIP13, TRMO, TRMT112, TRMT61A, TRMU, TRNT1, TROAP, TRPM2, TRUB2, TSEN2, TSLIG2, TSPAN31, TSPO, TSR1, TSSC4, TSTD2, TTC27,
TTLL12, TUBA1C, TUBB4B, TUBGCP4, TVP23A, TWNK, TXNDC5, TYSND1, U2AF2, UBAC2, UBAP2L, UBASH3B, UBC, UBE2C, UBE2F, UBE2G2, UBE2J2, UBE2L3, UBE2O, UBE2S, UBE2Z, UBE3D, UBIAD1, UBL5, UCK2,
UFSP1, UGCG, UGT3A2, UHRF1, UNC93B1, UNG, UNK, UPF1, UQCC1, UQCC3, UQCC4, UQCRFS1, URB1, URB2, URM1, USP24, USP3, USP32, USP36, USP5, USP7, UTP14A, UTP15, UTP18, UTP20,
UTP25, UTP3, UTP4, UTP6, VARS1, VASP, VAT1L, VAV1, VAV3, VDAC1, VDAC2, VPREB1, VPREB3, VPS25, VPS26C, VPS28, WAPL, WASF1, WBP1, WDR12, WDR3, WDR36, WDR4, WDR43, WDR45B,
WDR46, WDR74, WDR75, WDR77, WDR81, WDR89, WEE1, WT1, XPO1, XPO5, XRCC6, YARS2, YBX3, YDJC, YWHAE, YWHAG, YY1, ZBED4, ZBTB14, ZBTB3, ZBTB33, ZBTB5, ZC3H10, ZC3H7B, ZC3HAV1,
ZCCHC7, ZFP36L1, ZFP36L2, ZFTA, ZFYVE27, ZHX2, ZKSCAN1, ZMAT3, ZMYND8, ZNF106, ZNF121, ZNF124, ZNF165, ZNF202, ZNF207, ZNF22, ZNF333, ZNF34, ZNF407, ZNF480, ZNF507, ZNF557, ZNF614, ZNF740, ZNF771,
ZNF850, ZNFX1, ZNG1B, ZNHIT2

Gene set: GSE234637 3 V 0 CYTARABINE HUMAN
Study: GSE234637
